Organism: Homo sapiens
Source: Harmonizome dataset Tahoe Therapeutics Tahoe 100M Perturbation Atlas
Set type: drug perturbation
Association: gene-drug perturbation associations by differential expression of gene following drug perturbation
Measurement: gene expression by RNA-seq

Increased expression (100):
EXT1, NTN4, MT2A, CRIM1, PITPNC1, NPAS2, NDRG1, HIVEP2, PRRC2C, GALNT2, MAP4K4, SVIL, VEGFC, SPRED2, ANKRD28, ATXN1, ABCA1, CD55, WWTR1, TFPI, LPCAT1, GPATCH2L, NR3C1, SMYD3, DUSP5,
CTNNB1, CD44, NALF1, LTBP1, ITGB1, SON, RASAL2, ELL2, SMAD3, PHC2, ACTN1, AKAP13, FOXP1, FLNA, MYADM, DUSP10, YWHAG, SHB, RNASEH2A, ACTR3, PTPRD, RPS12, ATP2B1, TSC22D1, AREG,
ERBIN, SEPTIN9, SEMA3C, SYNJ2, JAG1, PTPN12, PPFIBP1, TIPARP, KPNA4, ZNRF1, DNAJB1, IRS2, PALLD, PCM1, CPEB2, RPS2, ENO2, PELO, CHD1, MEF2D, NOTCH2, IGF2BP2, PSME4, RICTOR, PLAUR,
KIAA1217, MBNL1, IFI44L, NHS, UQCRB, ATP2B4, NRP1, PALM2AKAP2, BCL2L1, DOCK5, BCL9L, ARHGAP32, DPY19L1, CHSY1, RPL36, RPL23, IMMP2L, RBFOX2, SGMS2, MAPKAPK2, NR4A3, TBC1D5, YAP1, PSMD1, MSN

Decreased expression (100):
- PTGS2 (prostaglandin-endoperoxide synthase 2)
- HSP90B1 (heat shock protein 90 beta family member 1)
- NRG1 (neuregulin 1)
- FN1 (fibronectin 1)
- HSPA5 (heat shock protein family A (Hsp70) member 5)
- CYP1B1 (cytochrome P450 family 1 subfamily B member 1)
- CANX (calnexin)
- GAPDH (glyceraldehyde-3-phosphate dehydrogenase)
- PTMA (prothymosin alpha)
- SQSTM1 (sequestosome 1)
- FTH1 (ferritin heavy chain 1)
- CXCL8 (C-X-C motif chemokine ligand 8)
- P4HB (prolyl 4-hydroxylase subunit beta)
- TMSB4X (thymosin beta 4 X-linked)
- SLC5A3 (solute carrier family 5 member 3)
- HMGA2 (high mobility group AT-hook 2)
- S100A6 (S100 calcium binding protein A6)
- STC2 (stanniocalcin 2)
- RBPJ (recombination signal binding protein for immunoglobulin kappa J region)
- HLA-B (major histocompatibility complex, class I, B)
- TMSB10 (thymosin beta 10)
- PLIN2 (perilipin 2)
- NAMPT (nicotinamide phosphoribosyltransferase)
- PDIA3 (protein disulfide isomerase family A member 3)
- HILPDA (hypoxia inducible lipid droplet associated)
- RAI14 (retinoic acid induced 14)
- SOD2 (superoxide dismutase 2)
- ITGA1 (integrin subunit alpha 1)
- ASH1L (ASH1 like histone lysine methyltransferase)
- LOC112694756 (uncharaterized LOC112694756)
- AEBP2 (AE binding protein 2)
- SCD (stearoyl-CoA desaturase)
- CALR (calreticulin)
- CADM1 (cell adhesion molecule 1)
- EFNA5 (ephrin A5)
- MRPS6 (mitochondrial ribosomal protein S6)
- GBE1 (1,4-alpha-glucan branching enzyme 1)
- RPL35A (ribosomal protein L35a)
- TFPI2 (tissue factor pathway inhibitor 2)
- ZFP36L1 (ZFP36 like 1 zinc finger CCCH-type)
- P4HA2 (prolyl 4-hydroxylase subunit alpha 2)
- LIMCH1 (LIM and calponin homology domains 1)
- PGK1 (phosphoglycerate kinase 1)
- GFPT1 (glutamine--fructose-6-phosphate transaminase 1)
- ARID4B (AT-rich interaction domain 4B)
- TMEM165 (transmembrane protein 165)
- TPT1 (tumor protein, translationally-controlled 1)
- PHLDA1 (pleckstrin homology like domain family A member 1)
- SERPINE2 (serpin family E member 2)
- H1-0 (H1.0 linker histone)
- POLR2A (RNA polymerase II subunit A)
- APBB2 (amyloid beta precursor protein binding family B member 2)
- PLOD2 (procollagen-lysine,2-oxoglutarate 5-dioxygenase 2)
- LOX (lysyl oxidase)
- TAS2R14 (taste 2 receptor member 14)
- GOLGA4 (golgin A4)
- HDLBP (high density lipoprotein binding protein)
- LRRC23 (leucine rich repeat containing 23)
- GNAS (GNAS complex locus)
- PDE4D (phosphodiesterase 4D)
- ERO1A (endoplasmic reticulum oxidoreductase 1 alpha)
- P4HA1 (prolyl 4-hydroxylase subunit alpha 1)
- ACTG1 (actin gamma 1)
- PKM (pyruvate kinase M1/2)
- IFI27 (interferon alpha inducible protein 27)
- KDM3A (lysine demethylase 3A)
- RAD21 (RAD21 cohesin complex component)
- UGDH (UDP-glucose 6-dehydrogenase)
- RABGEF1 (RAB guanine nucleotide exchange factor 1)
- PLEKHA5 (pleckstrin homology domain containing A5)
- TMEM263 (transmembrane protein 263)
- ZCCHC7 (zinc finger CCHC-type containing 7)
- PDIA4 (protein disulfide isomerase family A member 4)
- INTS6 (integrator complex subunit 6)
- TPM4 (tropomyosin 4)
- IRF2BP2 (interferon regulatory factor 2 binding protein 2)
- COPA (coat protein complex I subunit alpha)
- KDM5B (lysine demethylase 5B)
- CEP350 (centrosomal protein 350)
- CDH11 (cadherin 11)
- AHNAK (AHNAK nucleoprotein)
- CALU (calumenin)
- FAM20C (FAM20C golgi associated secretory pathway kinase)
- ARHGAP35 (Rho GTPase activating protein 35)
- SYT1 (synaptotagmin 1)
- TENM4 (teneurin transmembrane protein 4)
- IRAK3 (interleukin 1 receptor associated kinase 3)
- UBC (ubiquitin C)
- SEC31A (SEC31 homolog A, COPII component)
- CNOT2 (CCR4-NOT transcription complex subunit 2)
- CD109 (CD109 molecule)
- SPDYA (speedy/RINGO cell cycle regulator family member A)
- AHI1 (Abelson helper integration site 1)
- ZMYND8 (zinc finger MYND-type containing 8)
- MMP13 (matrix metallopeptidase 13)
- INSIG2 (insulin induced gene 2)
- KPNB1 (karyopherin subunit beta 1)
- RPLP1 (ribosomal protein lateral stalk subunit P1)
- TNS3 (tensin 3)
- GNPDA1 (glucosamine-6-phosphate deaminase 1)

Gene list: (R)-Verapamil (hydrochloride)_SW 900
(R)-Verapamil (hydrochloride) perturbation in SW 900 cell line (Tahoe Therapeutics)
